CPC003 PC3 6H-cgp 71683 hydrochloride-10.0
Homo sapiens, Enrichr library LINCS L1000 Chem Pert

Set type: genes differentially expressed after treatment with a drug or compound
Resource: https://clue.io/

Up-regulated or higher (51):
- ADCY2 (adenylate cyclase 2)
- ADH5 (alcohol dehydrogenase 5 (class III), chi polypeptide)
- ANP32A (acidic nuclear phosphoprotein 32 family member A)
- APOE (apolipoprotein E)
- ARHGAP28 (Rho GTPase activating protein 28)
- ASRGL1 (asparaginase and isoaspartyl peptidase 1)
- ATP11B (ATPase phospholipid transporting 11B (putative))
- BATF (basic leucine zipper ATF-like transcription factor)
- BTF3P11 (basic transcription factor 3 pseudogene 11)
- C5 (complement C5)
- CA12 (carbonic anhydrase 12)
- CA14 (carbonic anhydrase 14)
- CACYBP (calcyclin binding protein)
- CALHM2 (calcium homeostasis modulator family member 2)
- CASP10 (caspase 10)
- CBFA2T2 (CBFA2/RUNX1 partner transcriptional co-repressor 2)
- CBLL1 (Cbl proto-oncogene like 1)
- CCL25 (C-C motif chemokine ligand 25)
- CDH3 (cadherin 3)
- CDHR1 (cadherin related family member 1)
- CHRDL1 (chordin like 1)
- CHST5 (carbohydrate sulfotransferase 5)
- CIZ1 (CDKN1A interacting zinc finger protein 1)
- CLTA (clathrin light chain A)
- CMPK1 (cytidine/uridine monophosphate kinase 1)
- CNTN1 (contactin 1)
- COL8A2 (collagen type VIII alpha 2 chain)
- CRTAP (cartilage associated protein)
- CTBP2 (C-terminal binding protein 2)
- DSG2 (desmoglein 2)
- ERLIN1 (ER lipid raft associated 1)
- GADD45A (growth arrest and DNA damage inducible alpha)
- GDI2 (GDP dissociation inhibitor 2)
- GLO1 (glyoxalase I)
- GNAI3 (G protein subunit alpha i3)
- GRID2 (glutamate ionotropic receptor delta type subunit 2)
- H4C4 (H4 clustered histone 4)
- HSD17B11 (hydroxysteroid 17-beta dehydrogenase 11)
- JUN (Jun proto-oncogene, AP-1 transcription factor subunit)
- MNAT1 (MNAT1 component of CDK activating kinase)
- NAXD (NAD(P)HX dehydratase)
- NOLC1 (nucleolar and coiled-body phosphoprotein 1)
- NOTCH1 (notch receptor 1)
- NUBP2 (NUBP iron-sulfur cluster assembly factor 2, cytosolic)
- PPP1R14B (protein phosphatase 1 regulatory inhibitor subunit 14B)
- PREPL (prolyl endopeptidase like)
- PTK2B (protein tyrosine kinase 2 beta)
- SLC27A3 (solute carrier family 27 member 3)
- SNCA (synuclein alpha)
- TM4SF1 (transmembrane 4 L six family member 1)
- VAV3 (vav guanine nucleotide exchange factor 3)

Down-regulated or lower (20):
STK39, GAR1, GHITM, ATG9A, FMO2, NTRK2, B4GALT7, CLDN18, AOX1, ITGB4, MAGOHB, PNMA2, XPNPEP2, ALDH3A2, SMYD3, CDK10, LOC440434, KIF18B, CREB3L1, ECEL1
